MKX
Homo sapiens, Harmonizome dataset CM4AI KOLF21J CRISPRi Gene Perturbation Atlas

mohawk homeobox. The protein encoded by this gene is an IRX family-related homeobox protein that may play a role in cell adhesion. Studies in mice suggest that this protein may be a regulator of tendon development. Two transcript variants encoding the same protein have been found for this gene.[provided by RefSeq, Jun 2011] (NCBI Entrez Gene Database, 283078)

Set type: gene perturbation
Association: gene-gene perturbation associations by differential expression of gene A following perturbation of gene B
Measurement: gene expression by RNA-seq

Increased expression (228):
HUS1B, INSYN1, SULT6B1, MISP3, SLC22A16, ALOX15, GJA5, PTK6, MS4A4E, LRRC63, STKLD1, ARG1, EMP1, PSKH2, TRPM2, CLCN1, UGT1A8, CCDC154, CRYAA, LRRC25, EDN3, KCNG2, GABRA6, LY6G5C, PCGF3,
TMOD4, SPINK4, LTB4R2, THRSP, CPB1, PRR29, PNMA8B, TDRD6, H2BC1, SPINT3, OR2J2, KYNU, LBHD2, ARSH, NWD1, SLC22A6, ABCA4, CHRNB2, C2orf78, ODAD1, MRPL23, MYO1G, PRDM16, AVP, TAS2R13,
MUC22, BRICD5, PNOC, FAM81B, LRRC56, HBA2, FAM3D, LOC390937, OR2A1, PCDHA5, IFIT2, IRF5, TNFRSF19, CHRD, ANXA10, CBLN3, SPATA22, CATSPERD, TACSTD2, AWAT2, DLK2, UBL4B, MEP1B, LOC124901449, PROZ,
TM4SF1, TNNI1, PRODH2, ZFP57, AGT, PLIN1, APOBEC3A, IGFL3, SCN2B, SLC5A7, CARD14, INHBB, CD5, COL20A1, ABCC2, LMNTD1, SIX1, COX8C, CHTF8, GAL3ST2, CAMK2B, TBC1D10C, SLC32A1, SLC6A13, FIBIN,
P2RY13, OR52K1, CHI3L2, KLHL41, SERTM2, KLHL1, KRTAP5-10, CFAP157, GSTT4, CLDN34, CSTA, EFCAB3, EFCAB9, EHF, P2RX2, COL6A5, CLEC1A, SPATA31G1, COXFA4L2, FAIM2, PPP1R27, LRRN4, ZNF836, STRC, LSM6,
GSTA3, FCRL1, CDRT15L2, PRPH, SAMD7, UTS2B, VSTM5, LOC124903372, ITGB7, HTR1B, ISLR, CCDC198, TGM6, TMEM150B, HSPB9, CBLIF, PRR15L, KCNJ15, LPAR5, SUN3, BPIFC, PAGE2B, GRAPL, CLCA1, KRT15,
MMP10, ANKRD30A, CHAT, GPR171, CD22, TREH, NGB, TMEM81, SLC30A6, DRC1, CFAP100, ADAMTS4, PARP4, TRIM35, KDSR, LRRC3B, GMEB1, GADL1, CACNG2, EIF2AK1, SMS, DENND6B, AGAP6, PLSCR3, SPATA6L,
HNRNPUL2, BACH2, ASS1, CHMP3, MRPL39, ERI1, OTUD6B, TNFAIP2, ZNF768, GPR27, MAK16, MINK1, FAM117A, CETN2, SLC16A2, BSN, TIPE1, C11orf86, BCAS3, ACE, SPDYE5, EXOC3L2, RPS28, ZC3H10, ERICH2,
PRRX2, LGALS9, SUGP1, ATP5MG, PIGK, PAOX, IFIH1, STAB2, SMKR1, OR56A1, FAM163B, USP35, ANKDD1A, KCTD19, IFT122, ARHGAP18, TATDN2, NDUFC2, POU2F3, IDO2, CFL1, PTX3, VPS35, GPR20, PARP10,
RAF1, CRYM, NUP214

Decreased expression (107):
DPPA3 ACMSD ABCA2 GLRA3 PTGER4 CA3 RGL4 SH2D6 KMO NCAPG2 MAFA TMEM82 FILIP1 IRX4 PRSS27 DKK2 EVPL DNAH8 IL2RB MUC20 LRRC43 GNA15 TULP2 RELN SMIM38
MESP2 RBM24 MINAR1 DRC3 ADRA2A ZFP92 ABHD12 TMPRSS11A PHLDB2 CNTFR TP73 ELAVL4 IL4I1 HLF PRICKLE2 C19orf84 SAXO4 RNFT1 VCP SMTNL1 SPEF2 MRPL28 MOXD1 RHBDD3 SLC20A2
GALNTL6 EFEMP1 DEMA1 BZW2 ZMYM4 GALNS GALNT7 MVK AGO2 STAG1 VWA2 FOSL1 ZZEF1 PIK3C2G ZDHHC11B SCRIB SH3GLB2 LPAR3 ACTR6 ECHS1 EVI5L PAQR8 ARHGEF6 ARSK RASSF4
EPSTI1 BTN3A3 C12orf42 EYA4 DNAJB7 TRUB1 STX10 GCH1 RPRD1A IMMT CHD9 PLA2R1 RFX3 CEP152 UNC119B POLD4 TNFSF11 SPATA20 C2CD5 DZIP1L XXYLT1 SH3GL2 DPP3 UHMK1 ANAPC13
XPNPEP3 HSD17B14 LEMD1 VENTX NPSR1 RPGR CNR1
